# Oxaliplatin_A-172

Organism: Homo sapiens
Source: Harmonizome dataset Tahoe Therapeutics Tahoe 100M Perturbation Atlas
Set type: drug perturbation
Association: gene-drug perturbation associations by differential expression of gene following drug perturbation
Measurement: gene expression by RNA-seq

Oxaliplatin perturbation in A-172 cell line (Tahoe Therapeutics)

Increased expression (100):
PODXL, MYH9, DCBLD2, TRIO, SPARC, SERPINE1, FLNA, PLEC, HNRNPA2B1, COL5A1, TNIP1, EEF2, ITGA3, CD44, LOC112694756, MPRIP, APP, BHLHE40, NAV1, MSN, DST, HLA-B, PLAT, IGFN1, SRRM2,
TMSB4X, SPTAN1, HSP90AB1, MAP4K4, RNF213, CALR, NCOR2, LDHA, TPM3, CD59, SEPTIN9, MT2A, AHNAK2, STAT1, NFE2L1, DBN1, CDH13, SPTBN1, NONO, ANKRD11, HIVEP2, FLNB, PALM2AKAP2, HDAC9, PLXNA2,
HNRNPH1, SMAD3, SON, NUMA1, CENPF, CRIM1, MACF1, YWHAG, HLA-C, RRM2, PFKP, ASPH, LAMC1, SUPT6H, RUNX1, HNRNPU, PKM, HSPA8, FSTL1, ADAR, B2M, IQGAP3, YWHAE, SET, ACTN1,
DIP2C, NIBAN2, EIF4H, HRNR, PIEZO1, TEAD1, DOCK5, HNRNPA1, ACTG1, TRABD2B, EXT1, MINK1, DYNC1H1, GSE1, FAT1, PLOD2, FUS, CEP250, AP2M1, GLIS3, BSG, ITPR3, HSP90AA1, VAV2, ZMIZ1

Decreased expression (100):
HSPA5 GAPDH VIM LOX DLG1 AKAP12 ADAMTS6 ABI3BP ZFP36L1 S100A10 SCD CSTB ABCA1 COL8A1 RABGEF1 FBN1 CD99 MYADM MAP4 CCND1 COL3A1 SERPINE2 ZBTB20 AHNAK GOLGA4
ANKIB1 FN1 SEMA5A PTMA S100A6 IRF2BP2 ELL2 LIMS1 SBF2 SEC31A CANX RAB1A LMAN1 PDIA3 P4HA1 MMP12 MARCKS INSIG1 SUCNR1 TAX1BP1 TM4SF1 ERO1A UBC THBS2 ARID4B
SOD2 HSPB1 FBXL2 TTC3 MXI1 MRPS6 CDC42EP3 GNAS SLC38A1 FNIP1 LOXL2 ITGA2 IQGAP1 ZNF292 GARS1 COL1A2 RPS15 SLC5A3 THY1 MBD5 PIK3C2A TFPI SLC25A37 SAMD9 GNB4
LRRC17 KLF7 RTN4 NBEAL1 CD109 AKT3 P4HA2 COPB1 SORBS2 WSB1 TNKS LY6E CDK13 BTG1 IARS1 KRT81 HIP1 TMEM263 KDM5B TMEM158 NPEPPS PPIB MMAB SLC41A2 BIRC6
